Transcriptomics Fam122A Nc K562 GSE141735 1
Homo sapiens, Enrichr library RNAseq Automatic GEO Signatures Human

Study: GSE141735
Set type: genes differentially expressed between conditions of a GEO RNA-seq study

Up-regulated or higher (250):
GADD45GIP1, PRDX2, CLK3, FLNC, PTPRF, CPOX, SLC25A22, EPN1, DOHH, RBM42, SEC13, APEH, ATP1B2, ADRM1, CDC42EP1, CPSF1, SRM, DUS1L, FGFR3, HBA2, CCND3, NDUFV1, SGTA, PIM3, CA8,
SNRPB, GNB2, AP2A1, GDF15, SDF2L1, PGAM1, TNFSF9, SSBP4, CITED2, PPP1R14B, MPG, HILPDA, TMUB1, SLX1B, PKP3, TMEM259, SACK1A, SF3B2, SLC25A37, HSP90B1, TCF3, PPP6R1, CCND2, PIEZO1, SLC4A2,
RPS5, UBE2S, LBH, MEX3B, PRRC2A, TUBA1C, SLC25A6, MAP1S, EEF1D, PTBP1, CCDC124, ATXN2L, ACTB, CRKL, FLNA, MAZ, CDC34, FASN, FKBP8, FARSA, AQP1, FASTKD4, GPI, LA16C-3G11.7, PIM1,
RHOT2, H2BC11, KIAA2013, TRIM28, OAZ1, SPNS1, DNM2, NDUFS7, HERPUD1, PER1, ZNF692, RPL8, SF3A1, ELF3, LMNA, TXNIP, JUP, BNIP3, LYPLA2, MRPS24, SCAP, LRP1, POLRMT, BAG6, ENO1,
TSC22D4, HBA1, HMBS, ZNF787, ZDHHC8, ICAM5, NSUN5, ARF1, DDX41, CDT1, OSGIN1, ANK1, ACTG1, COL18A1, SLC25A39, SLC6A8, TPI1, LDHA, CTD-2132N18.3, SLC2A1, AQP3, PLCD1, KRT8, FAM178B, LETM1,
ALAS2, CA1, VARS1, INTS1, CDKN1C, PITX1, RELN, HCFC1, POLR2L, BOP1, MKNK2, SETD1A, MTSS2, ZYX, ATP6V0C, VEGFA, ARHGDIA, HBZ, MRPL28, CDR1, NCOR2, CHERP, RAB3IL1, CTSD, RPL13,
FOXK1, TMC6, ARG2, NME4, EEF2, SEMA6B, RPS16, DPP9, H3C10, MCRS1, SEMA3F, GUK1, MDH2, H2BC21, DLK1, RPL18A, ZNF385A, SDF4, CLUH, TLE5, UQCRC1, LGMN, PFN1, HSPA5, BSG,
H1-2, TBX1, NTMT1, CCDC9, SF3A2, HMGA1, STUB1, PTPRU, SERINC2, MAP2K2, GPS1, ABCA7, IRAK1, TKT, NOC2L, PSMD3, U2AF2, ARFGAP1, HBB, BLVRB, ESPN, ALDOA, ATP1A1, GSTP1, ZNF598,
H2BC12, PHB1, MFSD12, KRT10, H1-10, FTL, NDRG1, GAPDH, PLCXD1, AQP10, AC009133.22, TOP3B, CKB, ATP6V0B, RPS2, AGPAT1, POLR2E, ALDOC, CAPN15, GYPC, GCN1, MED15, ATAD3A, HBG1, CFAP95,
SH3GL1, PKM, HBG2, EDC4, TFRC, RAC3, TBL3, CABIN1, DDB1, ATAD3B, HYOU1, TUFM, JUND, EGLN3, PGK1, PKLR, SEMA7A, RPL18, EEF1A2, EIF5A, FSCN1, KCNH2, CYC1, SLC6A10P, RP11-544M22.13

Down-regulated or lower (249):
FANCI, ULBP1, JRKL, HP1BP3, GEN1, HNRNPH3, SLC7A11, PARP14, TMEM209, TIGD2, NMI, CD47, PYGL, SKIL, SNX18P3, CMTM6, GCC2, CTSH, NEMP1, GALNT12, MT-ATP6, BRIP1, FCGR2A, SEL1L3, IGF2BP3,
DTL, ZNF83, DLD, SETX, LEPR, VRK1, ELMOD2, UGGT2, GABRE, TMX3, DENND4A, STRIP2, UCHL1, MT-ATP8, MSH5-SAPCD1, PSIP1, PSAT1, IARS1, ZNF300, IRF8, TAF15, AC011043.1, SLC30A9, RHOQ, NQO2,
SCN9A, ZNF33B, PCK2, KIAA0040, EDEM3, NUDT21, NLK, CEBPZOS, ASS1, ZNF680, SRSF11, ENOSF1, SPCS3, FANCD2, IL6ST, HELLS, IGKV3-20, SOX5, TTN, LYPLA1, INHBE, EPS15, SYCP2L, ZNF518B, IGKC,
ZGRF1, ANTXR2, CENPQ, MYO16, MBTD1, TCAF1, BCAP29, ACSM3, CFAP161, ATF5, SUZ12, FHL1, PRIM1, RWDD2A, RP11-572P18.1, TMEM273, SOCS2, AGL, SYCP2, ANKIB1, SCAND3, FOSB, PPIP5K2, TRAK2, THEM4,
COLGALT2, CCPG1, NUP62CL, ELOVL7, PAX5, ALDH1A1, MS4A1, LRIF1, CCDC88A, ZBED5, CCDC18, DOCK11, EXOSC8, PARP4, ELAPOR2, ZNF275, IL20RB, ZNF518A, CD69, PPP2R5C, CELF2, RAD51AP1, CHAC1, DUXAP9, NEDD4,
FAM156B, ZDHHC2, DECR1, IRF4, VPS54, CEP57, ENTPD5, GCSHP5, ENC1, PMAIP1, SLC38A2, IRAK4, SAMD5, PRIMPOL, CD24, IPO9, ANXA3, LAPTM4B, C6orf163, FANCL, DHFR, ABI2, PCNP, ZBED8, BRCA1,
CALB1, MS4A3, CFLAR, ABO, TAFA2, HES1, FMNL2, ANXA1, RAB27A, ASNS, ITGB3BP, IGHM, VPS29, XRCC2, LRRC8B, CMTR2, MYL12A, BLNK, CD79B, USO1, ACADM, IGHV4-34, UBE2K, BX004987.1, FAM111A,
RESF1, DCHS2, TXNDC12, CENPK, HMMR, ZNF117, GRAP2, VMP1, S100P, ALDH1L2, FKTN, STXBP5, LIG4, RBM41, RUBCNL, SLC38A1, CEP295, BTAF1, PCMTD2, ZMYM6, PPHLN1, OXCT1, CENPU, CASP8AP2, VRK2,
LARS1, PTBP3, TGFBR1, CCDC82, ATAD5, ALPK1, CFH, IGF1, KNTC1, ZNF638, ANKRD55, EPB41L2, PHKB, AMIGO2, TTC32, SH3GL3, RP11-293I14.2, MYB, NIPSNAP3A, CCDC14, HNRNPCP4, TSEN15, OGT, EGR1, DNAJC10,
ARL4A, LRRCC1, ZNF655, TNFRSF13B, NAPSB, MR1, CENPH, SRI, BLOC1S5-TXNDC5, VIM, ZMYM2, BRCA2, SAGE1, ZNF816-ZNF321P, RSL24D1, PEX1, CXCL8, LRRC8C, LYRM7, HSDL2, CYP2R1, BP-21264C1.1, SLC1A4, SLA
